# oxolinic acid-5519

Organism: Homo sapiens
Source: Harmonizome dataset CMAP Signatures of Differentially Expressed Genes for Small Molecules
Set type: small molecule perturbation
Association: gene-small molecule associations by differential expression of gene following small molecule perturbation
Measurement: gene expression by microarray

Increased expression (98):
- ACP3 (acid phosphatase 3)
- NFATC4 (nuclear factor of activated T cells 4)
- GPM6B (glycoprotein M6B)
- ANGEL2 (angel homolog 2)
- UBE2L3 (ubiquitin conjugating enzyme E2 L3)
- MAGEC3 (MAGE family member C3)
- CDC42BPA (CDC42 binding protein kinase alpha)
- PRSS50 (serine protease 50)
- IFI6 (interferon alpha inducible protein 6)
- OSMR (oncostatin M receptor)
- TPK1 (thiamin pyrophosphokinase 1)
- SLC25A37 (solute carrier family 25 member 37)
- TK2 (thymidine kinase 2)
- DDC (dopa decarboxylase)
- AAGAB (alpha and gamma adaptin binding protein)
- SNCA (synuclein alpha)
- FRMD4B (FERM domain containing 4B)
- POFUT1 (protein O-fucosyltransferase 1)
- EXTL3 (exostosin like glycosyltransferase 3)
- LARP7 (La ribonucleoprotein 7, transcriptional regulator)
- HABP4 (hyaluronan binding protein 4)
- LILRB3 (leukocyte immunoglobulin like receptor B3)
- TBX5 (T-box transcription factor 5)
- IFITM1 (interferon induced transmembrane protein 1)
- RASSF2 (Ras association domain family member 2)
- PSEN2 (presenilin 2)
- SLC7A8 (solute carrier family 7 member 8)
- FHL1 (four and a half LIM domains 1)
- SLC39A2 (solute carrier family 39 member 2)
- MIR622 (microRNA 622)
- BCL11B (BCL11 transcription factor B)
- SPOCK2 (SPARC (osteonectin), cwcv and kazal like domains proteoglycan 2)
- FCGR2C (Fc gamma receptor IIc (gene/pseudogene))
- ID4 (inhibitor of DNA binding 4)
- ASB1 (ankyrin repeat and SOCS box containing 1)
- ZYX (zyxin)
- TAPBP (TAP binding protein)
- URB1 (URB1 ribosome biogenesis factor)
- KIR2DL1 (killer cell immunoglobulin like receptor, two Ig domains and long cytoplasmic tail 1)
- TRIM29 (tripartite motif containing 29)
- DTX2P1-UPK3BP1-PMS2P11 (DTX2P1-UPK3BP1-PMS2P11 readthrough, transcribed pseudogene)
- MTHFR (methylenetetrahydrofolate reductase)
- SCAI (suppressor of cancer cell invasion)
- TMEM63A (transmembrane protein 63A)
- SLC2A1 (solute carrier family 2 member 1)
- IBSP (integrin binding sialoprotein)
- SLCO2A1 (solute carrier organic anion transporter family member 2A1)
- FSCN1 (fascin actin-bundling protein 1)
- SPDEF (SAM pointed domain containing ETS transcription factor)
- TET3 (tet methylcytosine dioxygenase 3)
- INPP5B (inositol polyphosphate-5-phosphatase B)
- NUCB1 (nucleobindin 1)
- APOE (apolipoprotein E)
- RUNX1 (RUNX family transcription factor 1)
- CD101 (CD101 molecule)
- C2orf72 (chromosome 2 open reading frame 72)
- SH2D2A (SH2 domain containing 2A)
- ACADS (acyl-CoA dehydrogenase short chain)
- CNTN1 (contactin 1)
- BTG3 (BTG anti-proliferation factor 3)
- H1-4 (H1.4 linker histone, cluster member)
- FAM76A (family with sequence similarity 76 member A)
- SERPINF1 (serpin family F member 1)
- SLC12A4 (solute carrier family 12 member 4)
- ARG1 (arginase 1)
- DSCAM (DS cell adhesion molecule)
- PRKCH (protein kinase C eta)
- OSBPL10 (oxysterol binding protein like 10)
- ESR1 (estrogen receptor 1)
- SLC22A7 (solute carrier family 22 member 7)
- SMAD4 (SMAD family member 4)
- LYVE1 (lymphatic vessel endothelial hyaluronan receptor 1)
- CALML3 (calmodulin like 3)
- SEMA4G (semaphorin 4G)
- SLC12A8 (solute carrier family 12 member 8)
- SUN1 (Sad1 and UNC84 domain containing 1)
- CCRL2 (C-C motif chemokine receptor like 2)
- VAMP5 (vesicle associated membrane protein 5)
- CST4 (cystatin S)
- PRLH (prolactin releasing hormone)
- STXBP5L (syntaxin binding protein 5L)
- ICOSLG (inducible T cell costimulator ligand)
- MAP3K12 (mitogen-activated protein kinase kinase kinase 12)
- TNFRSF11B (TNF receptor superfamily member 11b)
- ADGRA2 (adhesion G protein-coupled receptor A2)
- UTRN (utrophin)
- FZR1 (fizzy and cell division cycle 20 related 1)
- KIR2DL3 (killer cell immunoglobulin like receptor, two Ig domains and long cytoplasmic tail 3)
- SLC16A5 (solute carrier family 16 member 5)
- PAK6 (p21 (RAC1) activated kinase 6)
- AADAC (arylacetamide deacetylase)
- IL22 (interleukin 22)
- COA1 (cytochrome c oxidase assembly factor 1)
- TPP1 (tripeptidyl peptidase 1)
- DTNA (dystrobrevin alpha)
- AKAP7 (A-kinase anchoring protein 7)
- GLRA2 (glycine receptor alpha 2)
- STX1A (syntaxin 1A)

Decreased expression (99):
AXIN1 SLC27A5 MRNIP TMEM39B CLDN4 DHRS3 CDC45 SPIDR ONECUT2 ST3GAL5 KLK6 LOC390998 RABGGTA SLC12A5 BBS1 RHBDF2 RNF25 PUF60 ZSCAN31 NECTIN3 ZFTA MFSD11 CES3 NPIPB15 CEP170B
GTF2A1 BIRC7 MINDY1 METTL4 CLUHP3 SCMH1 CCDC186 BBC3 PREX2 CCNE1 GFOD1 SPSB1 RECQL4 CLEC4E TSPAN1 PLEKHM2 PRSS8 RIBC2 TRPC4AP SCN1B ITGA10 SOX13 RAC3 FGGY TNKS2
WDR62 LOC730101 ELSPBP1 IDI2-AS1 CBX4 SLC22A4 DNAJC28 LCP1 VPS35L POLD1 KCNMB3 EYA2 AKR1C3 TRAF6 H2AC13 GCNT1 CISH WRAP73 KREMEN2 SLC17A5 ZNF211 MAMLD1 BTF3P12 SNORA21 WDR19
MYL5 ARHGEF3 TCTA H2AC18 CIT ZCWPW1 LRP3 IMPACT CTSK MON1B PELI1 TNFSF9 LOC202181 DET1 CAPN1 IRAK4 TRAF2 SEMA4D P2RX4 TRMT2A CCNL2 F2R KRT8P12 SMIM14
